Set: misoprostol
Species: Homo sapiens
Database: Harmonizome dataset LINCS L1000 CMAP Chemical Perturbation Consensus Signatures
Description: A diastereoisomeric mixture composed of approximately equal amounts of a double racemate of four of the sixteen possible diastereoisomers of methyl (13E)-11,16-dihydroxy-16-methyl-9-oxoprost-13-en-1-oate that is racemic prostaglandin E1 which is lacking the hydroxy group at position 15, but which has an additional hydroxy group at position 16. It is a synthetic prostaglandin E1 analogue, used in the treatment of gastric and duodenal ulcers. A weak abortifacient, it is also used for cervical ripening prior to surgical termination of pregnancy. The (11R,16S)-diastereoisomer is the pharmacologically active form. (Chemical Entities of Biological Interest Ontology, CHEBI_63610)
Set type: small molecule perturbation
Association: gene-small molecule associations by differential expression of gene following small molecule perturbation
Measurement: gene expression by L1000 assay

Increased expression (1):
TOMM34

Decreased expression (2):
- CDC42 (cell division cycle 42)
- GNAS (GNAS complex locus)
